Organism: Rattus norvegicus
Source: Enrichr library DrugMatrix
Set type: genes differentially expressed in rat or human cells and tissues after a compound
Resource: https://ntp.niehs.nih.gov/drugmatrix/

Up-regulated or higher (277):
Atg101, Guk1, Gdi2, Uso1, Lsm14a, Zc3h15-ps3, Ciao2b, Fam98a, Rnps1, Tcp1, Yars1, Ntmt1, Dnajc3, Smim14, Mrpl53, Golga7, Dot1l, Gpbp1, Hadhb, Gar1, Copa, Bri3, Tmed2, Pck2, Stk10,
Rpsa, Pdcd6, Pcbp1, Ccng1, Mthfd2, Slc7a5, Ran, Atp6v1f, Abcf1, Osbp, Golga5, Btbd10, Vdac2, Vac14, Rtcb, Eif4ebp1, Glmp, Nup54, Serp1, Pdia3, Acy1, Rbm8a, Ybx3, Sf3b2, Atp6v1c1,
Acta2, Thada, Arfrp1, Arfgap3, Zfp598, Map2k1, Klf4, Uckl1, Armc10, RGD1565157, Canx, Abraxas2, Nop58, Golga4, Atp6v1h, Pdrg1, Cisd1, Pdia4, Ddx1, Yae1, Hbp1, Lars1, Adprs, Chtopl1, Rpl6,
Mrps18b, Nup153, Rab21, Gspt1, Smad4, Plpp5, Anapc11, Gars1, Copg1, Dohh, Rnh1, Tprg1l, Mrto4, Erlin1, Grn, Abcf2, Rhot1, Dnase2b, Rab6a, Wbp2, Eif3a, Sars1, Mrpl9, Psat1, Tars1,
Manf, Srm, Slc20a1, Anpep, Wdfy1, Ctsl, Trnt1, Wars1, C17h6orf62-ps1, Wdr77, Ifrd2, Ddx50, Pelo, Hspa5, Chchd4, Fem1b, Sdf2l1, P4hb, Cdv3l1, Ifrd1, Ttc1, Ubl4a, B3galnt1, Mapk6, Srsf5,
Ube2j1, Tmem147, Cuta, Spsb1, Ubqln1, Creld2, Fndc3a, Sec11a, Arih1, Smad5, Dynll2, Yipf5, Tollip, Fbxo6, Psmd4, Kdelr2, Glod5, Oser1, Tmem11, Tmem248, Nifk, Hnrnpf, LOC103690178, Alkbh3, Ppp2ca,
Emc3, Snx5, Cops4, Hbs1l, Hspa8, Eif3g, Ddx27, Trim27, Ypel3, Ldha, Chac1, Dnlz, Cd63, Npm1, Nupr1, Pim1, Asns, Zwint, Ccdc86, Casp7, Srxn1, Slc3a2, Ammecr1l, Rab5a, Ipo4,
Arf4, Rpl23, Tmbim6, Ppp1r15a, Hsd3b7, Plekhb2, Pum3, Lcn2, Xpo1, Ltv1, Hspb8, Tsc22d2, Ipo7, Wdr12, RGD1563521, Ube2g2, Eif2s2, Pacc1, Fen1, Scarb1, Cebpd, Akap17a, Secisbp2l, Sec23b, Maml3,
Aatf, LOC682398, Etf1, Rsad2, Pip4p1, Stbd1, Atf3, Fbxw11, Gtpbp2, Stmn1, Ap1ar, Armcx3, Gadd45a, Birc2, Fkbp11, Eif5, C1qbp, Sec22b, Rpl12, Nme6, Pole4, Zfp330, LOC100912041, Gmppa, Naxd,
Ube2b, Npc2, Polr3d, Casp4, H1f0, Iars1, Dnajb9, Dennd5a, Atp6v0b, Larp4b, Runx1, Polr3e, Pmm2, Mtor, Psme3, Haus8, Tmem39a, Pvr, Nme2, Fmnl3, Timm10, Tecpr1, Puf60, Ivns1abp, Yju2b,
Lgals3, Rpl10a, Pdcd2, Commd8, Uap1l1, Pabir1, Txnl4b, Commd6, Ndufaf3, Cad, Arl8b, Ccdc47, Polr2i, Mat2b, Lmbrd1, Cdkn1a, Abhd2, Psph, Manba, Herpud1, Eif2s1, Brd2, Ddx24, Fbl, Ppa1,
Wtap, Rps20

Down-regulated or lower (323):
Abcb6, Acaa2, Acadl, Adi1, Adtrp, Auh, Agrn, Ak3, Akr1a1, Akr7a3, Akt1, Alb, Alcam, Aldh3a2, Anapc5, Anp32a, Apcs, Apoa1, Apoa2, Apoc1, Arhgap8, Arl6ip5, Atp1b1, Atp5f1c, Atp5f1d,
Atp5mc1, Atp5mc2, Atp5mf, Avpr1a, Babam2, Bcap31, Bnip3l, Bsg, C13h1orf115, C3, Ca3, Calm2, Calm3, Carhsp1, Cavin3, Ccl2, Ccn2, Cd1d1, Cdh1, Cdh17, Cfi, Cfl1, Churc1, Cidea, Cideb,
Cldn3, Clu, Cnp, Col18a1, Comt, Cops9, Copz1, Cp, Cpb2, Cpn1, Cpne3, Cr1l, Creg1, Cryab, Csrp1, Cstb, Ctdsp1, Cxcl1, Cxcl11, Cxcl16, Cxcl9, Cxxc5, Cyb5a, Cyp1a2, Cyp2c22,
Cyp2c6, Cyp2e1, Cyp4f6, Cyp51, Ddx6, Decr1, Dhrs1, Dio3, Dnpep, Dpp4, Dstn, Dynll1, Ebpl, Eef2, Egln1, Egln3, Ei24, Emc10, Enpep, Enpp1, Ephx1, Esd, Ethe1, F10, F5,
Fads1, Fam162a, Fcgrt, Fetub, Flna, Furin, Gbe1, Gclc, Gclm, Gda, Glul, Gnb1, Gsta2, Gstm1, Gsta3, Gstp1, Gstt3, Gusb, Gypc, Hadh, Hikeshi, Hmgn1, Hmgn3, Hmox1, Hnrnpk, Hnrnpm,
Hp, Hprt1, Hrg, Hsbp1, Hsd17b6, Ilk, Irf1, Irf7, Itih3, Itm2c, Khk, Pnp, Lamp1, Ldhal1, Lgals8, LOC100125365, LOC100910973, LOC120101643, LOC685548, Lsr, Lurap1l, Mal2, Map2k5, Mfge8, Mgat1,
Mgst1, Micos10, Mif, Mpc1, Mpnd, Mpp1, Mrpl18, Mrps12, Msmo1, Mtarc2, Mtch2, Mxd4, Myadm, Ndufa5, Ndufaf8, Ndufb11, Ndufb5, Ndufb8, Nedd4, Nedd8, Net1, Nfe2l2, Ninj1, Nipsnap3a, Nlgn2,
Nme3, Nsdhl, Orm1, Osgin1, Ostf1, P4ha2, Pah, Palm2akap2, Park7, Pawr, Pbld1, Pdk1, Pdlim1, Pdlim5, Pecr, Pfdn1, Pgam1, Pgap6, Pgk1, Pgrmc1, Phlda3, Pigr, Plat, Plbd2, Plcg1,
Plin3, Plpp2, Pnrc1, Pon1, Pon2, Ppfibp1, Ppp2cb, Prdx1, Prdx2, Prelid1, Proc, Prr13, Psma1, Psma2, Psma4, Psma5, Psmb10, Psmb3, Psmc2, Psmd2, Psme1, Psme2, Ptgr1, Pts, Rab17,
Rack1, Rarres2, Rbbp7, Rbis, Rbp1, Rexo2, RGD1561181, RGD1564906, Rhoc, Rnase4, Rnf128, Rnls, Rpl10, Rpl32, Rpl39, Rps15, Rps17, Rps19, Rras, S100a16, Sc5d, Sdhb, Selenbp1, Selenof, Selenop,
Selenow, Serpina10, Serpina3n, Serpinb9, Serping1, Sh3bgr, Skap2, Slc12a7, Slc16a3, Slc22a1, Slc22a18, Slc25a3, Slc31a2, Slc38a3, Slc39a4, Slc40a1, Slc4a4, Snrpel1, Snw1, Snx3, Sod1, Sod2, Sorbs2, Sox4, Spp2,
Sptbn1, Srd5a1, Stap2, Stat3, Stmp1, Sub1, Swi5, Tagln, Tagln2, Tardbp, Tes, Tgm2, Tjp2, Tm4sf4, Tmem14c, Tmem176a, Tmem205, Tmem223, Tmem50a, Tpt1, Trak2, Tram1, Trap1, Tsc22d1, Tsen34,
Tst, Tuba1b, Tubb4b, Tubb5, Txn1, Ube2l6, Ubl3, UGT1A6, Ugt2b15, Uqcrh, Urah, Urod, Vmp1, Vps25, Vps9d1, Vtn, Wbp1l, Wdr1, Wfdc2, Wsb2, Ywhah, Zfp36l1

Gene list: Valdecoxib-450 uM in DMSO-Rat-Primary rat hepatocytes-1d
